Gene set: GPR19 knockdown 96h HEPG2
Species: Homo sapiens
Database: Enrichr library L1000 Kinase and GPCR Perturbations
Set type: genes differentially expressed after knockdown, knockout, mutation or overexpression of the named gene
Resource: https://clue.io/

Up-regulated or higher (300):
CACNA1H, BAIAP3, HYDIN, CRELD1, KCNMA1, COL4A4, LZTFL1, OR7C1, RPS18, PSMA6, CCT8, TEX12, PJA2, MC2R, DBH, HYMAI, NAALAD2, CCHCR1, CBLB, PHF14, KCNJ5, HARS1, LOC100131298, ACTB, MRM3,
ZNF189, ZNF148, TMED7, NCAPH2, G3BP1, DCAKD, DRG1, NPR3, SRSF1, MED8, SYMPK, PRY, ENPP1, SIRT6, H4C7, ITSN1, SPATS2L, ACOXL, FLCN, ZNF79, USP32, CNTN5, SLC6A15, AGPAT3, PPP4C,
MTIF2, GADD45A, HCRTR1, CLCA3P, H3-4, CNGB1, AKT2, RPL41, RFX1, SIRT5, NSA2, ARHGAP26, XPNPEP3, DNAJC7, DOC2B, POM121L2, STX16, DLST, ZNF550, SF3A3, KLHDC10, ATF7IP2, RDH16, UBA6, TUBGCP4,
RELN, CCT6B, THOC2, PGC, MSL3, CACNA1S, LAT2, ATP6V0A2, AGL, CFI, CFAP46, PXMP2, NBR2, ABHD6, OSBPL9, IFNA16, NOSIP, GOLGB1, CNOT8, NEU1, MRAS, TRAPPC11, ADRB1, MRNIP, ZNF460,
OR7E14P, CBX8, FAM224A, CACNA1I, UNC5C, ACSM5, COX7A2, PAX3, SSTR4, HERC4, WDR25, PKNOX2, ZNF408, PCDHGA3, KCNA4, PDC, SRSF2, DNAJC8, VNN3P, PRMT2IP, CEP43, GPX5, ATP5F1A, PCIF1, B9D1,
CCDC57, ALPK1, CREG1, FBXO38, GARRE1, TIAM2, SLC35E1, SLC4A5, CCZ1, NDOR1, SARDH, SCNN1A, GATB, ANGEL1, KPNB1, DISC1, HAO2, DDX27, RGS14, MTTP, SEC16A, SPAG11A, SCNM1, LOC100287590, MRPS15,
PTENP1, NAB2, ATP5MC3, RAPSN, MRPS22, HS3ST1, SPATA6, NDST4, RANBP1, ABCC6, USP53, ATG14, CFAP45, TEKT2, KCNE2, YY1, AGBL2, CD226, CCDC30, TLE1, FBXW11, LSR, PRPF40A, DVL2, PITPNB,
GFRA3, GJC1, RARA, MYL12A, COL4A3, SLC67A2, CACNB1, LY6G6E, HOXB1, C4BPB, IBA57, GTPBP10, HLA-DOA, TOP3B, LYRM1, MAPRE1, FN3K, RACK1, MEF2A, BRD1, FAM153A, F7, LOC729164, DLAT, BAZ1B,
GSTA3, EBF2, SCML1, AP3B1, MAP4K4, MAP2K7, TAS2R16, SLC25A30, TTPAL, NCBP1, EPPIN, SIGLEC8, TSNAXIP1, SYK, MICOS10P1, RPL6, ZNF710, HSPBP1, ACTR8, ISOC2, SRP19, CPNE1, KIZ, APOE, PRDM10,
CACNG5, TRMT9B, ST8SIA1, RPL35A, LIPA, CBX4, FYN, HGF, GRIN2B, GOT1, IFNA5, PREX2, OTOF, UTY, FAM76A, ASH1L, MAPK4, NCOA4, ZEB2, CDC37, CALB2, ZCCHC4, ST7, SUPT7L, FSTL4,
CNTNAP3B, KCNV2, ARHGEF15, DDX42, PRPH2, BCKDHA, ULBP1, PIK3R2, MACROH2A1, PAX1, IDH2, DNAI4, FOXJ3, PRDM11, KIN, TSGA10, NCK1, RPL15, BRD7, P2RY6, TREX2, CD244, NUDT7, STXBP1, IFT27,
PSMD6, ZNF197, ERCC2, HSD17B11, BEX1, CR1, RPL24, SPAM1, SZRD1, AMELX, LMBR1L, CFTR, KERA, CYP19A1, EDEM2, SFSWAP, HES1, COQ7, HCK, PAXBP1, MCM3AP, EML4, TAF1, POLR2A, GPX3

Down-regulated or lower (300):
CCDC25, TBL1XR1, SGMS1, TRMT1, ASIC1, GLO1, SLC9A5, SSTR1, ECM2, FAM3A, NUP210, TAF2, CHRD, GABRG3, CILK1, PRORP, GDAP1L1, NDUFB4, CDC37L1, PHF2, NTN3, TCP11, MMP8, F2RL2, MYL10,
SCNN1D, TCP10L3, CDK3, LMF1, ASIC4, RTCA, KIF15, H2BC10, PLEKHM2, NEURL1, SDC1, DOP1B, SCN3A, PTPRM, NPLOC4, KCNA5, VDAC2, ENTR1, EMX1, NXPH3, TSR2, TBCCD1, SLC35F6, BAD, DR1,
ATP6V0C, ZNF358, LTK, G6PC1, RASA3, TIMM8A, LOC441601, ADAM20, KCNE1, C1orf105, DDR1, CRYBA1, PSMA1, POLA1, WASHC3, CCND3, CTSK, GLP1R, NFKB2, MAGEC3, CCDC9, PSIP1, DOCK5, ITM2B, ELMO3,
CRY2, CD47, TMEM109, SLC25A13, LIM2, DENND4A, GVINP1, GPD1L, AZGP1P1, FAIM2, THRA, CDH22, RHBDF1, RNF7, NRP2, EXTL3, LRRC14, CPLX2, LOC145678, SDHB, ATAD5, GLRX2, ELP3, PLSCR1, INSIG2,
CUL4A, NLRP2, SNAPC3, IMPG2, GRIP2, RPL39, EHMT1, CBLC, FAT1, AAGAB, DPY19L1, NRIP1, LCK, GRN, ZMYND11, PIGO, KLHDC4, MRM1, FLJ13224, GPR32, FAAP100, CRYAA, ARCN1, PIK3R1, MGAT3,
ENTPD6, NAA80, ZNF783, PYCR3, RPUSD2, RCAN3, RAB3A, ACAD10, CORO7, MUSK, EPB41L2, CCDC85B, MC1R, PLEKHF1, ZNF771, ATP6AP2, KCTD2, TYRO3, NRP1, CLASP2, SFRP5, AOC2, PUM3, STX4, SNAI2,
ATP6V1G2, TNFSF12, TRAF2, PMS1, CCDC134, LRIT1, ENOPH1, PIWIL2, TBX4, FOXE1, LINC01711, PLA2G3, DDX43, SOCS3, ADCY1, SPG21, DLGAP1, SH3TC2, POMP, PPIP5K1, LSM3, CABP2, DMP1, SLC66A1, EXOSC7,
ASMT, AP2A2, HTR6, WNT2, TINF2, SNU13, TRAPPC9, GLRA1, KCNH1, ACTL6B, CPSF4, ADARB1, DYNC1LI1, KLRD1, RAD54L2, RPS13, APBB1, SFT2D2, SURF2, RAB3B, CNIH3, FAM168A, R3HDM4, NAT9, DYNC1I1,
RNH1, ABHD14A, FRMD4A, TFRC, HMX1, PAX5, DCAF15, ATAD3A, IL26, NCOR2, SH3GL2, SLC22A17, MAST4, ZNF266, PRKCA, RPL32, RBM15B, MAP4K2, MPL, PRKCQ, LIMK1, LILRP2, HIVEP3, TRIB1, CPA2,
ICAM5, PAK2, TUBG2, GALNT10, H4C4, IL27RA, ADPRM, SGCD, PRPSAP2, ZNF3, SPHK1, BTNL3, RAG2, FBXO42, RUNX1, ADGRL1, TCL6, HRH3, UBASH3A, GRIK4, AP3S2, TREH, TXNDC9, LRRFIP2, FBXW4P1,
NPAT, GPSM3, PCDHGA11, CLCC1, SLC14A2, BLM, MTMR9, HTR7P1, BMP8A, MCM3AP-AS1, PIP4K2A, LDB1, ICE2, MRPS11, OSBPL10, H4C2, CTDSP1, LTBR, PEX1, RPL7A, JMJD7, POLG, TXNRD2, CASKIN2, FAM120A,
CENPI, CA5B, THUMPD2, RPS15A, KLHL25, FKBP6, TLX3, GPR25, USP19, PKP1, MAP6D1, UCKL1, KCNK10, SAMD14, NFATC4, ZBP1, B3GNT3, PELO, PCYT1B, DPY19L1P1, DSCC1, APPL2, TRD, CNGA1, CEP350
